Genes Up-Regulated In Baseline Differences In PC12 Htt-Q74 Vs PC12 Htt-Q23 Cells PMID28499347
Homo sapiens, Enrichr library HDSigDB Human 2021

Study: PMID:28499347
Set type: gene signatures collected for Huntington's disease research
Resource: https://www.hdinhd.org/

Genes (1042):
AARSD1, ABCG2, ABHD1, ABHD2, ABLIM2, ABRACL, ABTB1, ACAA2, ACAT1, ACKR3, ACOT7, ACTN2, ACTN4, ACTRT2, ACY3, ADAM22, ADAMTS4, ADAMTS9, ADCK2, ADCYAP1R1, ADD2, AEBP2, AFF1, AGK, AGRP,
AGTR2, AGTRAP, AHCYL2, AIG1, AKAP9, AKR1B1, AKR1B10, AKR1B15, ALAD, ALCAM, ALG10, ALG10B, ALMS1, AMOTL2, ANGPT2, ANKRD10, ANKRD26, ANKRD6, ANO9, ANXA4, APLF, APLP2, APOBEC2, APP, ARAP1,
ARF5, ARHGAP11A, ARHGAP21, ARHGAP22, ARHGEF10, ARHGEF26, ARMC7, ARPC4, ASB13, ASCL1, ASCL4, ASNS, ASPHD2, ASPM, ATCAY, ATG7, ATP11A, ATP13A2, ATP6V0E2, ATP6V1E1, ATP6V1F, ATP7A, ATRNL1, AUNIP, AUP1,
AURKB, BAG3, BAIAP2L1, BARD1, BARX1, BBS12, BCAR1, BCKDHB, BCL7C, BEND5, BGLAP, BICDL1, BID, BMP3, BMP7, BOLA3, BORA, BORCS5, BPGM, BRAF, BRCA1, BRK1, BRPF1, BSPRY, BTBD17,
BTBD3, BUB1, BUB1B, C1GALT1, C2CD3, C2CD5, C9, CA5B, CA9, CACNA2D1, CAD, CALD1, CAMK1, CAND2, CAPZA2, CASP2, CAVIN3, CCDC12, CCDC136, CCDC142, CCDC159, CCDC167, CCDC169-SOHLH2, CCDC174, CCDC77,
CCDC91, CCHCR1, CCK, CCL7, CCNF, CCSER1, CCT7, CD3G, CD9, CDC25B, CDC45, CDC6, CDCA3, CDCA7, CDK1, CDK16, CDK6, CDKN1B, CDKN2C, CDO1, CDON, CENPF, CENPM, CENPT, CENPU,
CEP250, CEP41, CEP55, CEP63, CEP89, CES2, CFAP144, CFAP144P1, CHAF1A, CHCHD3, CHCHD6, CHD4, CHMP3, CHRFAM7A, CHRNA7, CHRND, CHST14, CHTF18, CILK1, CLEC3A, CLPB, CLSTN3, CMAS, CNBP, CNDP1,
CNKSR2, CNNM3, CNOT4, CNTLN, CNTRL, CNTROB, COL2A1, COMP, COPG1, COPS7A, COXFA4, CPA2, CPEB2, CPLX2, CPPED1, CPT1C, CR1, CR1L, CRBN, CRELD1, CRYM, CSRP2, CSTB, CSTF1, CTDSP1,
CTNNA2, CTNNAL1, CTRC, CUL1, CUX2, CXCL10, CXCL9, CYB5A, CYB5B, CYBA, CYREN, DACT1, DAZ1, DAZ2, DAZ3, DAZ4, DAZL, DBH, DCAF1, DCLRE1A, DCLRE1B, DCP1B, DCTD, DCTN1, DDC,
DDX11, DDX11L8, DDX12P, DDX47, DECR1, DENND11, DENND2A, DENND2B, DERA, DGKI, DGUOK, DHFR, DHFR2, DHX34, DIS3, DISP1, DLK2, DLX3, DNA2, DNAJB14, DNAJC25, DNAJC25-GNG10, DPEP3, DPP6, DPPA4,
DSC3, DSCC1, DSP, DST, DTD2, E2F1, E2F8, ECI1, ECI2, EDEM1, EDN2, EEF2K, EEFSEC, EFEMP2, EIF2AK3, EIF2AK4, EIF4E3, ELMOD3, EMC3, EME1, EMG1, EML5, ENPP7, EPCAM, EPSTI1,
ERCC6L, ERG28, ERGIC2, ESPL1, ETNK1, ETS1, ETV4, ETV6, EXO1, EXOC4, EXOC6B, EZH2, FABP5, FABP5P3, FADD, FAM110B, FAM13C, FAM221A, FAM234B, FAM3C, FANCA, FANCD2, FAS, FAT2, FBF1,
FBL, FBP2, FBXO5, FBXW8, FCER1G, FFAR1, FFAR3, FGF16, FGF21, FGFR1OP2, FGG, FGGY, FHL1, FILIP1L, FITM1, FKBP4, FLNA, FMC1, FMC1-LUC7L2, FOXJ2, FOXM1, FOXP1, FRMD6, FRMPD1, FZD3,
G0S2, GABARAPL1, GABARAPL3, GABRB3, GADD45A, GARS1, GAS6, GATAD1, GATAD2A, GCFC2, GDF5, GFPT1, GGCT, GGCX, GLIPR2, GMCL1, GMCL2, GNAO1, GNB3, GNG10, GNG12, GNPTAB, GOLT1B, GPATCH3, GPR162,
GPR19, GPR22, GPR42, GPRASP1, GPSM2, GPX1, GPX8, GRIA2, GRK2, GRK5, GSDME, GSTK1, GTPBP10, GTSE1, GTSF1, GUSB, H1-10, H2AZ1, HADH, HAMP, HAP1, HAUS4, HCFC1, HDAC11, HDHD5,
HEATR5B, HENMT1, HERC3, HIBADH, HID1, HIPK2, HMCES, HMCN2, HMGCS2, HMGN3, HMX2, HORMAD2, HOXB13, HOXB6, HOXB7, HOXB8, HOXB9, HOXC10, HPF1, HSD17B10, HSD17B12, HSPA14, HSPA2, HSPB3, HSPB7,
HTATIP2, HTRA2, ICA1, ICMT, IFFO1, IFT122, IFT56, IGF1R, IGFBP6, IGSF8, IL17RA, IL17RC, IL18, IL2RB, IMMT, IMPDH1, INCENP, ING3, ING4, INO80B, INTS13, INTS7, INTU, IPO9, IQGAP3,
IRAK2, IRX5, ISY1, ISY1-RAB43, ITFG2, ITPR1, ITSN2, JAG2, JAGN1, JAZF1, JPH4, KBTBD2, KBTBD8, KCMF1, KCNH1, KCNH3, KCNJ13, KCNK3, KCNMA1, KDM1A, KDM3A, KIAA1549, KIF15, KIF18B, KIF20A,
KIF23, KIF4A, KIF4B, KIF7, KIFC1, KIZ, KLC3, KLHDC10, KLHL42, KMT2A, KNG1, KNTC1, KPTN, KRABD3, KRAS, KRCC1, KRIT1, L1CAM, LANCL2, LARGE2, LAT2, LCMT2, LCTL, LDHB, LDLRAD4,
LGALS3, LGALS7, LGALS7B, LHFPL2, LHX2, LIPE, LIX1, LLGL2, LMLN, LMNB2, LPCAT3, LRFN4, LRP6, LRRC14, LRRC42, LSM2, LSM3, LSM4, LSM8, LTB, LTBR, LUC7L, LUC7L2, LXN, LYRM9,
MAB21L1, MACROD1, MACROH2A1, MAD1L1, MAD2L1, MAGI1, MAGOH, MAGOHB, MALSU1, MAP4K1, MBD4, MBOAT1, MCM2, MCM3, MCM4, MCM5, MCUR1, MDGA1, MEAF6, MED21, MEIS1, MERTK, MEST, MFGE8, MFNG,
MGAT5B, MGLL, MGST1, MICAL1, MIMS2, MINDY4, MIOS, MKLN1, MKRN1, MKRN2, MKRN4P, MLF2, MMEL1, MMP2, MMP24, MMS22L, MNS1, MOGS, MPHOSPH9, MPRIP, MRPL14, MRPL19, MRPL35, MRPL51, MRPL53,
MRPS25, MRPS33, MRPS35, MSH2, MT3, MTERF1, MTHFS, MTMR14, MTURN, MUSTN1, MXD3, MYBL2, MYBPC1, MYH3, MYL9, MYO1A, NAA10, NADSYN1, NAGK, NAT8, NAT8B, NAXE, NBEAL2, NCAPD2, NCAPD3,
NCAPH2, NDC1, NDC80, NDUFA5, NDUFA9, NDUFB2, NECAB3, NEFH, NELFCD, NEMP1, NEO1, NETO2, NEXN, NFATC2, NID2, NKPD1, NLRP1, NME3, NNAT, NNMT, NOD1, NOP2, NPHP4, NPPB, NPY1R,
NQO1, NR2C2, NRF1, NRM, NRP1, NT5C3A, NT5DC2, NTN3, NUDT14, NUF2, NUP133, NUP205, NUP210, NUP214, OGFRL1, OGG1, OLFML3, OPTN, OR11G2, ORC6, OSCP1, OSGEP, P2RY10, P3H3, PAFAH1B3,
PAH, PAIP2B, PARVA, PARVB, PASK, PATJ, PAXIP1, PBX1, PCDH19, PCDH9, PCDHA3, PCDHB11, PCDHB12, PCDHB4, PCDHB5, PCDHGA1, PCIF1, PCLAF, PCNA, PCNX2, PCP2, PCP4, PCYOX1, PCYOX1L, PDE2A,
PDE3A, PDE4DIP, PDE9A, PDIA4, PDP2, PDXDC1, PDXDC2P, PDZD11, PEX1, PEX26, PEX5L, PGAP1, PGAP6, PHB2, PHC1, PHF14, PIANP, PIEZO1, PIF1, PIGQ, PIGU, PIK3C2G, PIR, PKMYT1, PLCB4,
PLEC, PLEK2, PLEKHA5, PLEKHA8, PLEKHA8P1, PLEKHB1, PLEKHG3, PLK4, PLK5, PLPP3, PLXND1, PMCH, PMCHL1, PMCHL2, PMF1, PMF1-BGLAP, PNOC, PODXL2, POLA2, POLD1, POLE, POLE2, POLE4, POLR1A, POLR2F,
POMGNT1, POT1, PPA1, PPFIBP2, PPP1R13B, PPP1R14C, PPP1R16A, PPP1R1A, PPP4R1, PRADC1, PRDM2, PRIM1, PRIMPOL, PRKCZ, PRMT2, PRRC2A, PRRC2B, PRRT4, PRXL2B, PSD, PSMC3IP, PSME4, PSPH, PTCD3, PTGES3L-AARSD1,
PTGIS, PTMS, PTN, PTP4A3, PTPMT1, PTPN6, PTPRB, PTPRR, PTTG1, PTTG2, PTTG3P, PWWP3A, PYROXD1, PYURF, QRICH2, RAB43, RAB6B, RAD18, RAD51AP1, RAD52, RAF1, RAPSN, RASIP1, RBBP8, RBM10,
RBM28, RBM43, RBM48, RBM4B, RBSN, RCAN1, RCE1, RCHY1, RECQL, RECQL4, RECQL5, REEP1, RERG, RESF1, RETSAT, REV1, RFC3, RFX7, RFXANK, RGN, RHOBTB2, RIMBP3, RIMBP3B, RIMBP3C, RIMS3,
RMND5A, RNF103, RNF103-CHMP3, RNF17, RNPEPL1, RPA2, RPA3, RPIA, RPL32, RPN1, RPUSD3, RRAD, RRH, RSKR, RSPH1, RTKN, RTN4R, RUVBL1, SAXO6, SCAMP5, SCAP, SCLT1, SCRIB, SCTR, SCUBE1,
SDF4, SDK2, SEC13, SEM1, SEMA5A, SEPTIN6, SERBP1, SERPINB6, SETD5, SETMAR, SEZ6, SF3B3, SFPQ, SFXN5, SGCE, SGK1, SGPP2, SH3BP4, SHF, SHISA2, SHOX2, SHROOM3, SIPA1, SIVA1, SKA1,
SKAP1, SKAP2, SLAIN1, SLC10A7, SLC11A1, SLC12A2, SLC16A11, SLC16A13, SLC25A13, SLC25A26, SLC35B4, SLC37A1, SLC37A3, SLC39A3, SLC44A4, SLC4A3, SLC52A1, SLC52A2, SLC5A6, SLC7A7, SLC9B1, SLCO3A1, SLFN11, SLFN13, SLIT2,
SLIT3, SMARCAD1, SMDT1, SMPD2, SMPD4, SMYD2, SMYD5, SNAI2, SND1, SNRNP27, SNX25, SNX9, SOHLH2, SORT1, SPAG5, SPC25, SPIRE2, SPP2, SPR, SPTAN1, SPTB, SRRM1, SRSF2, SRSF7, SRSF9,
SSBP1, SSMEM1, SSPN, ST3GAL5, ST7, ST8SIA1, STAC, STAMBP, STIL, STK35, STK38L, STMP1, STUB1, SUCLG1, SUCLG2, SUGP2, SUMF1, SUMF2, SUSD2, SYCE3, SYN2, SYNE3, SYNJ2BP, SZRD1, TAAR1,
TAC3, TACC3, TAMM41, TAS2R14, TATDN2, TAX1BP1, TBC1D7, TBC1D8, TCAF1, TCF19, TEDC1, TEN1, TEX261, TFAP2C, TGFB1I1, TGFB3, THUMPD3, TIA1, TICRR, TIMCC, TIMP2, TIPE1, TJP3, TK1, TLN1,
TLX1, TLX2, TM4SF4, TMED1, TMEM106B, TMEM132A, TMEM132E, TMEM134, TMEM139, TMEM147, TMEM176A, TMEM176B, TMEM209, TMEM219, TMEM243, TMEM43, TMEM74, TMEM88, TMEM98, TMOD1, TMTC1, TNFAIP8, TNNC2, TNNT2, TNPO3,
TONSL, TOPBP1, TPGS2, TPM2, TPM3, TPRA1, TRA2A, TRABD, TRAF2, TRIM36, TRIOBP, TRMT10A, TRMT10B, TRMT44, TRNAU1AP, TSC1, TSEN2, TSPAN33, TTBK2, TTC32, TTC8, TUBE1, TUBG2, TUBGCP4, TULP2,
TULP3, UACA, UBA3, UBE2C, UBN2, UCK2, UHRF1, ULK4, UPK3A, USP1, USP21, USP39, VAMP8, VASN, VAX2, VBP1, VDR, VEGFD, VGLL4, VNN1, VPS33A, WASHC2A, WASHC2C, WASL, WBP1,
WDFY3, WDR37, WDR54, WDR5B, WDR91, WDTC1, WFDC11, WFIKKN1, WIF1, WNK1, WNT10A, WNT11, WNT5B, WRAP73, XKR5, XPC, YBX3, ZBTB20, ZC2HC1A, ZC3HAV1, ZC3HAV1L, ZC3HC1, ZFPM1, ZFYVE28, ZMAT3,
ZNF213, ZNF22, ZNF248, ZNF32, ZNF384, ZNF398, ZNF512B, ZNF638, ZNF639, ZNF746, ZNF775, ZNF777, ZNRD2, ZNRF2, ZW10, ZXDC, ZYX
